# ZNF83

Organism: Homo sapiens
Source: CM4AI KOLF21J CRISPRi Gene Perturbation Atlas, Harmonizome

Up-regulated genes (280):
CEBPE, SLC22A7, DCDC2B, TRAPPC1, GCM1, DUOXA1, WSCD1, PTPRB, ECI2, C9orf43, ANKRD34A, INTS7, SLC25A5, CCR4, IL15, SEZ6L, PIM1, FAM221B, CLEC4M, SCN2A, FAM177B, PLK4, ROCK2, SPINT3, REM2,
TXNDC16, PLEKHG1, MKS1, TP53AIP1, FETUB, GTF2F1, AHR, PDZRN4, NHLRC1, RELCH, CALHM3, ARGFX, FXYD2, TNFSF8, PMIS2, CHML, TBC1D3L, RIMS2, CFAP141, DGCR6, GABRR3, PGC, ADSS2, C1QL2, OAZ3,
IL13RA1, GJA3, NACA2, FKRP, TMEM217, FLRT2, HBA2, SELL, STX6, PDIK1L, WDR5B, PCDHB1, RPP30, OXER1, LCT, TYW2, TBC1D10C, NALCN, TLR1, SOX30, AMH, MRGPRF, PATE2, DQX1, EPHB3,
LRRC46, SAPCD2, CFAP276, CABS1, SIGLEC7, VSNL1, KMO, ASAP2, EEF1B2, TNNC1, OOSP1, ZBTB42, LANCL1, LOC124903233, TTC39B, MTERF3, GARIN1A, FRS2, TMEM255A, PCDHGB6, FOLR1, GAB3, ABCC12, CD53, CLIC3,
TAS2R1, VTCN1, PRSS38, CCNA1, TGFBR3L, ETV7, AVPR1B, TTC9B, TRIML1, PIK3R1, IZUMO3, TIMM23, GPR171, PRDM12, OLFML1, NLRP8, PIRT, HMX3, NR2F2, NDUFS4, FBXO47, SELP, SLC35G6, GFOD2, UBE2L5,
GPR17, LAMC3, HTR1B, KLK11, ZNF703, THOC1, AKR7A3, FMO2, KIF5A, TSHB, C11orf87, CBX8, RBAK, S100B, CLMB, C3orf80, CH25H, CYP2D6, ZNF385A, NDUFA1, POLR3D, COA4, LOX, PNMA6F, SPMIP10,
FNDC8, RAB33B, HCAR1, SOSTDC1, MUC22, GOLGA6L4, TXLNB, HCST, QPCTL, KLRF1, HECTD3, OR13G1, ATP6V0B, C1QTNF9B, BUB3, NUTM2D, FGFBP1, TMEM238L, STAB1, CIMIP2A, CDK19, SBSN, SLC6A13, INTS12, NR5A1,
RAPGEF3, SLC6A1, ZNF492, SERTM2, RNGTT, CEACAM5, TAF7L, MB, TSLP, HGD, ERBB3, FZD5, CHRNB3, HPCAL4, POSTN, LRRC25, ZNF556, ZNF707, NCKAP1, MMP20, LAMB1, TREH, TADA2B, RPS7, DHRS13,
PRRX1, BTNL3, WFDC13, LPA, FAM237A, ZNF679, DNAAF6, TMEM215, CTSV, PWWP3B, GJA10, DLL4, CPXM2, C3orf85, FPR2, ASCL2, TG, UNG, PDC, CLEC18B, SLC6A18, TSSK4, TAAR1, COPS8, TMEM35B,
TMEM132E, OR4D1, SPMAP2L, RP1, ZNF658, MISP, PAGE4, SPDEF, TEX52, SPATA31F3, AS3MT, SSTR5, TMOD4, OCSTAMP, C8G, RHOJ, IFI27L2, PRTN3, CTU1, FZD1, PPEF2, TNFRSF14, DHDDS, DCTN3, HS3ST6,
VDAC1, PROC, ZC2HC1B, PLET1, GPR22, SIGLEC1, TEX38, MEDAG, NYX, ADRB1, SEPTIN12, MYBPHL, SNN, GPR179, NR0B1, CTSS, TEX12, VSIR, TMA7B, RGS20, RAG1, RSPH10B2, SPOCK2, DDX3X, BTBD19,
MED16, DNAH12, MIIP, EFCAB8, HSP90AB1
